# Methyl aminolevulinate (hydrochloride)_NCI-H661

Organism: Homo sapiens
Source: Harmonizome dataset Tahoe Therapeutics Tahoe 100M Perturbation Atlas
Set type: drug perturbation
Association: gene-drug perturbation associations by differential expression of gene following drug perturbation
Measurement: gene expression by RNA-seq

Methyl aminolevulinate (hydrochloride) perturbation in NCI-H661 cell line (Tahoe Therapeutics)

Increased expression (100):
NFKBIA, TMSB4X, ZFAND3, ANKRD33B, THBS1, TPM3, TAF1D, MYH9, PICALM, FNDC3B, ADAM9, POLR2B, CKAP5, NPM1, RHEB, CALR, CHD1, RHOA, TSC22D2, APP, CFL2, EEF1A1, OSBPL9, ELF2, NCKAP1,
ACSL3, BAZ1A, CALM2, SUPT5H, STAT3, THOC2, CAMTA1, YWHAE, QKI, MTF2, EIF4G1, ITGB1, VAPA, PPP4R1, AP3B1, ADGRG6, ANXA5, HNRNPDL, RBPJ, R3HDM1, HNRNPM, HDAC2, PPP1CB, FXR1, SPAG9,
DYRK1A, ZBTB35, GNL3, KDM5B, PPP2CA, ACTR3, NUP153, PGAP1, ILRUN, PSMD14, SMARCA5, UBR5, EIF4G2, MSL2, OSBPL10, RAB3GAP1, ZNF326, NFKB1, MB21D2, TPX2, H1-4, U2SURP, UACA, TMEM123, ARHGAP12,
NAMPT, KDM1A, UBE2D3, CAVIN1, CAPZA2, DNAJC5, RNASE1, GRB2, MEMO1, FAT1, ELOVL5, PRKDC, CCNL1, TP53BP2, HNRNPU, UBE2K, BRD2, AGTPBP1, HNRNPA3, SCAF4, CAPRIN1, ANXA2, CRLF3, CANX, ECT2

Decreased expression (100):
- VIM (vimentin)
- COL11A1 (collagen type XI alpha 1 chain)
- GAPDH (glyceraldehyde-3-phosphate dehydrogenase)
- ERBB4 (erb-b2 receptor tyrosine kinase 4)
- CTNNA2 (catenin alpha 2)
- TMSB10 (thymosin beta 10)
- IMMP2L (inner mitochondrial membrane peptidase subunit 2)
- CADM2 (cell adhesion molecule 2)
- ADGRL2 (adhesion G protein-coupled receptor L2)
- RBMS3 (RNA binding motif single stranded interacting protein 3)
- CDH6 (cadherin 6)
- RPS8 (ribosomal protein S8)
- RPS16 (ribosomal protein S16)
- PCDH9 (protocadherin 9)
- ANKRD12 (ankyrin repeat domain 12)
- RPS6 (ribosomal protein S6)
- CDH10 (cadherin 10)
- RPL19 (ribosomal protein L19)
- PDE4D (phosphodiesterase 4D)
- RPLP1 (ribosomal protein lateral stalk subunit P1)
- CTNNA3 (catenin alpha 3)
- NTM (neurotrimin)
- ACTG1 (actin gamma 1)
- HSPA5 (heat shock protein family A (Hsp70) member 5)
- HS3ST5 (heparan sulfate-glucosamine 3-sulfotransferase 5)
- HSP90AA1 (heat shock protein 90 alpha family class A member 1)
- EIF1 (eukaryotic translation initiation factor 1)
- HCN1 (hyperpolarization activated cyclic nucleotide gated potassium channel 1)
- RPLP2 (ribosomal protein lateral stalk subunit P2)
- GPC3 (glypican 3)
- ROBO1 (roundabout guidance receptor 1)
- NPAS3 (neuronal PAS domain protein 3)
- TENM3 (teneurin transmembrane protein 3)
- RPS12 (ribosomal protein S12)
- ZC3HAV1 (zinc finger CCCH-type containing, antiviral 1)
- RPS19 (ribosomal protein S19)
- CDH19 (cadherin 19)
- BMPR2 (bone morphogenetic protein receptor type 2)
- RPL23 (ribosomal protein L23)
- JMJD1C (jumonji domain containing 1C)
- RPL11 (ribosomal protein L11)
- ENO1 (enolase 1)
- SYT1 (synaptotagmin 1)
- WSB1 (WD repeat and SOCS box containing 1)
- SLIT2 (slit guidance ligand 2)
- RPS23 (ribosomal protein S23)
- RPS13 (ribosomal protein S13)
- RACK1 (receptor for activated C kinase 1)
- RPL30 (ribosomal protein L30)
- RPL9 (ribosomal protein L9)
- FST (follistatin)
- RPLP0 (ribosomal protein lateral stalk subunit P0)
- PLPP1 (phospholipid phosphatase 1)
- AKAP9 (A-kinase anchoring protein 9)
- HMGB1 (high mobility group box 1)
- RPL34 (ribosomal protein L34)
- RPL35A (ribosomal protein L35a)
- BIRC6 (baculoviral IAP repeat containing 6)
- NCAM2 (neural cell adhesion molecule 2)
- MDK (midkine)
- RPL31 (ribosomal protein L31)
- SEMA3C (semaphorin 3C)
- SIPA1L1 (signal induced proliferation associated 1 like 1)
- COL3A1 (collagen type III alpha 1 chain)
- LOC112694756 (uncharaterized LOC112694756)
- RPS4X (ribosomal protein S4 X-linked)
- SLC38A2 (solute carrier family 38 member 2)
- MBD5 (methyl-CpG binding domain protein 5)
- RPS21 (ribosomal protein S21)
- GALNTL6 (polypeptide N-acetylgalactosaminyltransferase like 6)
- RAD51B (RAD51 paralog B)
- RPL37A (ribosomal protein L37a)
- ROBO2 (roundabout guidance receptor 2)
- RPL37 (ribosomal protein L37)
- TNRC6B (trinucleotide repeat containing adaptor 6B)
- PRR16 (proline rich 16)
- FTL (ferritin light chain)
- DLG1 (discs large MAGUK scaffold protein 1)
- CSMD3 (CUB and Sushi multiple domains 3)
- TRIM2 (tripartite motif containing 2)
- RPL12 (ribosomal protein L12)
- PCLO (piccolo presynaptic cytomatrix protein)
- PCDH7 (protocadherin 7)
- YWHAB (tyrosine 3-monooxygenase/tryptophan 5-monooxygenase activation protein beta)
- TRPS1 (transcriptional repressor GATA binding 1)
- CEP350 (centrosomal protein 350)
- ZSWIM6 (zinc finger SWIM-type containing 6)
- SORBS2 (sorbin and SH3 domain containing 2)
- DMD (dystrophin)
- FN1 (fibronectin 1)
- RPS10 (ribosomal protein S10)
- ANK2 (ankyrin 2)
- SCD (stearoyl-CoA desaturase)
- HSPD1 (heat shock protein family D (Hsp60) member 1)
- P4HA1 (prolyl 4-hydroxylase subunit alpha 1)
- PTGES3 (prostaglandin E synthase 3)
- FOXP2 (forkhead box P2)
- GNAS (GNAS complex locus)
- ATRX (ATRX chromatin remodeler)
- PGK1 (phosphoglycerate kinase 1)
